RN-1734
Homo sapiens, Enrichr library Proteomics Drug Atlas 2023

Set type: proteins whose abundance changes after treatment with a compound
Resource: https://www.nature.com/articles/s41587-022-01539-0

Up-regulated or higher (141):
ANP32A, ARMC7, ATF1, ATP5F1B, ATP5F1E, BDNF, BUD31, CALM2, CBX3, CCDC85B, CCDC97, CCT6A, CD63, CDC42, CDKN1C, CFL1, CLNS1A, CNTN1, CNTNAP4, COL2A1, COX4I1, CRADD, CRTC1, CWC15, CYBA,
DES, DIPK1B, DNAH8, DNAJA2, EIF4A1, EIF5A, ENO1, EPDR1, ETV5, FAU, FOXD2, FOXO1, FUS, FZD3, GAPDH, GCSH, GID8, H1-2, H1-4, H1-5, H2AZ1, H4C1, HADH, HCFC2, HMGB2,
HNRNPH2, HNRNPL, HSPA6, HSPA8, ILF2, JPT1, KCTD12, KDF1, KLHL15, KLHL26, KMT2B, KPTN, LASP1, LDHB, MDH2, MRAS, MYH10, MYH15, MYL12B, N4BP2L2, NASP, NDUFAB1, NEK4, NFIL3, NME2,
NONO, PAIP2, PCDH1, PCLO, PCNA, PCSK9, PGRMC1, PKNOX1, PLEK, PLEKHM1, PRDX1, PROSER3, PSME2, PTBP1, PTMA, PTMS, QSER1, RASSF3, RCN2, REEP1, RGL3, RGN, RHOC, RMDN2, RNF114,
RPL10, RPL11, RPL12, RPL13, RPL18A, RPL26, RPL31, RPL36AL, RPL3L, RPL6, RPL7A, RPS11, RPS17, RPS18, RPS20, RPS27L, RPS3A, RPS8, RWDD1, S100A6, SAXO6, SERBP1, SNRPD2, SP100, STK33,
TANC2, TASP1, TCP11L1, TFAP2C, TOX2, TPM3, TPM4, TRAF3, TSPAN3, TSR2, TTLL4, TUBA1A, TUBB, UBE2R2, YWHAH, ZMYM5

Down-regulated or lower (144):
ABHD2, ADAT2, ADGRG1, ADIPOR1, ADM, AMACR, AP1S1, AP1S2, ARL4C, ARL8A, ARSG, ASAH1, ASTE1, ATOX1, ATP6V1E2, B3GNT2, BAHCC1, BBS1, BMP8A, BMPR1B, BTN2A1, CALB2, CBY1, CCDC158, CES2,
CETN1, CETN2, CKM, CNTNAP1, COL14A1, COL6A3, COQ2, CREG1, CRIP1, CUX2, DDTL, DGKE, DIXDC1, DNAJC5, DRC4, EGR1, EIF2B4, ENTR1, EPB41L1, EVL, F8, FAHD2A, FAM219A, FAM241B, FBXO17,
FBXO46, FBXW7, FKBP1A, FRRS1, FTL, GLT8D1, GPX1, GRAMD2B, HBA1, HGH1, HSPB1, IFITM3, IL10RB, IL6ST, JAK3, JRKL, JUN, LGALSL, LYST, MAPDA, MCOLN1, MCOLN2, MROH6, MRPL53, MYBPC1,
NAAA, NDFIP1, NDOR1, NDRG2, NDUFB8, NECTIN2, NECTIN3, NOTCH3, NPEPL1, NXT1, OSGIN2, PCGF6, PDE2A, PIGL, PLAUR, POLE4, PPP1R11, PPP1R15A, PPT1, PRKAA2, PRODH, PRR14, PSMB9, RELB, RGS12,
RITA1, S100A10, SEPHS1, SERPINB8, SETD6, SLC38A12, SNAP91, SOD2, SPTB, STARD5, STX1A, SUMO2, TAF1D, TAF1L, TEX15, TFR2, TGDS, TLL2, TMEM242, TMLHE, TMOD1, TMUB1, TNFRSF10B, TNKS2, TOLLIP,
TRHDE, TRMT2B, TUBAL3, TUSC2, TVP23C, UBE2A, UBTD2, USB1, VKORC1L1, VMA22, WDR25, XRCC5, ZBED8L, ZC4H2, ZCCHC24, ZNF225, ZNF444, ZNF587, ZSCAN5A
